BRD-A19500257_geldanamycin_MDAMB231_24_h_10_um
Homo sapiens, Harmonizome dataset LINCS L1000 CMAP Signatures of Differentially Expressed Genes for Small Molecules

Set type: small molecule perturbation
Association: gene-small molecule associations by differential expression of gene following small molecule perturbation
Measurement: gene expression by L1000 assay

Increased expression (94):
1060P11.3 ACSL3 ADAMTS1 AQP3 B3GNT1 BAMBI C1S CBLB CCNG2 CEMIP CGA CHORDC1 CLU CPM CRISPLD2 CTSH DEFB1 DHCR24 DHCR7 DNAJB1 DNAJB2 DNAJB9 DSTN EFHD1 EGF
EGFL6 EIF2AK3 ENPP2 EPHX1 ERBB4 FADS1 FAS FDFT1 FOSL2 FTH1 GDPD3 GLUL HERPUD1 HMGCR HMGCS1 HMOX1 HSP90B1 HSPA1A HSPA2 HSPA6 HSPA8 HSPB1 HSPE1 HSPH1 HYOU1
IDI1 IGFBP3 IL1R1 IL1R2 JAM3 JMJD6 KDELR3 MAGED1 MAGED2 MAL MAN1A1 MANF MLLT11 MSMO1 NEU1 NSDHL NUDT9 OBSL1 OLFML3 OSR2 P4HA2 PGGHG PIEZO2 PLLP PPIB
QPRT RASGRP1 RGS2 RYBP SAR1A SC5D SEC61G SLC2A10 SLC6A14 SPINK1 SQLE SST SULT1A1 TBX3 TNNC1 TRAM1 TSPAN13 VPS28 ZNF331

Decreased expression (94):
ADRB2, ANXA3, AREG, ARL4C, ASPH, AXL, BHLHE40, BMERB1, BRCA1, CALM1, CALML5, CAST, CCND1, CCND2, CD44, CDCP1, CEP170, CST1, CYBA, DDX10, DHFR, DTL, DUSP4, DUSP6, EIF5A,
ELK3, EMP1, EPHB2, EREG, ETV1, ETV5, F2R, F2RL1, FN1, FOSL1, FUT8, FXYD5, FZD7, GINS2, GPM6A, HHEX, HLA-DQB1, IER3, IGFBP7, ITGA6, ITGB5, LGALS1, LIG1, LOXL2, LTF,
MALL, MAP1B, MCM2, MCM3, MCM4, MCM5, MCM6, MCM7, MICAL2, MMP9, MTHFD1, MYBL1, NELL2, PDE4B, PFKP, PHLDA1, PHLDA2, PLAU, PLAUR, PNMA2, POLR1G, PRIM1, PRKAR2B, PTHLH, PTPRZ1,
RAC2, RASA1, SERPINB1, SERPINE1, SLC16A3, SLC20A1, SNX10, SOX9, SPATS2L, TFDP1, TFF3, TGFB1, TIPARP, TLCD3A, TMEM47, TNFRSF12A, TNFSF10, UGT2B28, WWTR1
